Gene list: CPD001 MCF7 6H-nomifensine maleate-10.0
Species: Homo sapiens
Database: Enrichr library LINCS L1000 Chem Pert
Set type: genes differentially expressed after treatment with a drug or compound
Resource: https://clue.io/

Up-regulated or higher (13):
- ABHD4 (abhydrolase domain containing 4, N-acyl phospholipase B)
- ADRA2A (adrenoceptor alpha 2A)
- ALMS1 (ALMS1 centrosome and basal body associated protein)
- CCDC25 (coiled-coil domain containing 25)
- DOCK6 (dedicator of cytokinesis 6)
- EPHA7 (EPH receptor A7)
- FAM149B1 (family with sequence similarity 149 member B1)
- FN1 (fibronectin 1)
- GNG11 (G protein subunit gamma 11)
- ITGAE (integrin subunit alpha E)
- ZNF79 (zinc finger protein 79)
- ZNHIT3 (zinc finger HIT-type containing 3)
- ZNHIT6 (zinc finger HIT-type containing 6)

Down-regulated or lower (13):
- ATP8B2 (ATPase phospholipid transporting 8B2)
- CNR1 (cannabinoid receptor 1)
- CXCL2 (C-X-C motif chemokine ligand 2)
- INTS9 (integrator complex subunit 9)
- LMAN1 (lectin, mannose binding 1)
- LMX1B (LIM homeobox transcription factor 1 beta)
- NPM1 (nucleophosmin 1)
- PCLAF (PCNA clamp associated factor)
- PPP1R7 (protein phosphatase 1 regulatory subunit 7)
- PTMA (prothymosin alpha)
- ZNF821 (zinc finger protein 821)
- ZNF862 (zinc finger protein 862)
- ZXDC (ZXD family zinc finger C)
